# CPC019 A549 24H-BRD-K98824517-10.0

Organism: Homo sapiens
Source: Enrichr library LINCS L1000 Chem Pert
Set type: genes differentially expressed after treatment with a drug or compound
Resource: https://clue.io/

Up-regulated or higher (106):
IQSEC3, PRNP, HUNK, UBQLN2, HUS1, ALG12, NAV2, ATP2A3, HNRNPAB, CCR9, CYP2E1, CCND1, ADAM12, PPIA, FRMPD1, P2RY2, ITGA4, IL12A, IDS, CDH3, NRP2, NR4A2, DLEC1, TCF12, COCH,
PTMA, LAMA2, GPATCH1, CEP76, ANK1, PPFIBP2, COL4A3, PDE4DIP, PPP1CA, PIP, TAX1BP1, NPTN, PPFIBP1, TAF6, KERA, GAPDH, ZNF492, GPR22, PRPF18, IL22RA1, GNAT1, PSD4, UBAP2L, ARHGAP22, BDH2,
HEBP1, PRDM4, ARSD, IKBKB, NPY, CDC42EP4, ITCH, CRBN, SYNRG, NABP1, LGR4, CCKAR, DDX31, RFX1, MARS1, UTP25, NEUROG3, PIN1, PIP4K2A, TNFRSF11B, RTN3, AKR1B1, NR0B2, EDEM3, ADRA2B,
PRDM2, TBC1D1, ARID4B, DCAF11, NR0B1, ARHGAP19, SYTL2, PSG3, AQP1, PREPL, TM4SF1, APOE, TNFRSF9, CNMD, TCP10L3, PATJ, HEMK1, TNFAIP8, PKP3, NOX4, PPP1CC, BRD3OS, MSX1, SH3BP5, KIAA0509,
PPP2R3B, JPT2, POU4F2, HTR5A, PLXNB2, STK38

Down-regulated or lower (106):
ABCF3, ABHD2, ABHD5, ACO2, ADAM5, AGK, AK2, AKR1C1, ANKRD12, ANKRD36BP2, APPBP2, ARHGEF40, ARTN, ASB1, ASS1, ATP2C1, ATP6V1D, ATXN7L1, BABAM2, BIRC2, BTC, BTN3A1, C2CD2, CALM1, CALM3,
CALY, CASKIN2, CASQ2, CCL19, CCL5, CD47, CD81, CD84, CD86, CDC14B, CDK1, CHL1, CIAO3, CIC, CLDN9, CLIC4, CLN3, CLN5, CLPP, CNTLN, COL5A1, COL8A1, CRYZ, DAXX, DCK,
DEGS1, DENR, DHRS12, DUSP3, EGFR, EHMT1, EIF4G1, ENPP1, EP300, ERG, ESRP2, ESRRA, FBXW7, FERMT2, FGFR1, FGL2, FIRRM, FRAT1, FRAT2, FTSJ1, GABRR2, GFI1B, GHRHR, GINS1, GMIP,
GNAI2, GPATCH3, GRM1, GTF2H3, GUK1, HLA-DRA, HROB, HSP90AA1, HTRA2, KAZN, KIFBP, LAMA3, MISP, NGRN, OXCT1, PDLIM2, PGM1, PLEKHH3, PPIG, PSME2, SLC35F2, STAT5B, TFDP1, TIMELESS, TIMM17B,
TMEM230, TOP2A, TOR1A, TXLNA, ZNF862, ZNF91
